BRD-K27374902
Homo sapiens, Harmonizome dataset LINCS L1000 CMAP Chemical Perturbation Consensus Signatures

Set type: small molecule perturbation
Association: gene-small molecule associations by differential expression of gene following small molecule perturbation
Measurement: gene expression by L1000 assay

Increased expression (211):
ECSIT, NR1D2, H1-0, LILRA3, ZNF692, MYT1L, QTRT1, RPH3A, PPCDC, IL15, CSDC2, AP5S1, AKT3, PILRA, RPP38, ERG, TREM1, CREB3L1, ABHD8, SHARPIN, ADGRE3, GTF3A, RASGRP2, DVL1, REXO4,
MICAL2, GPR4, CDKN2A, PIN1, HMHB1, BBX, TUBGCP3, LILRA1, TAF6, PCBP3, PRR7, USP3, DDRGK1, NLRP3, POMGNT1, TSPAN4, PTCD1, HES2, SHFL, PRMT2IP, PLN, CRYGD, SARS2, TNPO2, BTBD2,
PTCD2, HES1, DOK4, TNFAIP2, MRPL4, VPS51, DMAC2, FRS3, ADGRE2, TLE5, MRPL57, PHF7, SCN2A, MAPKAPK3, SCRIB, MAP2K2, AOPEP, NTM, ESF1, TNFRSF14, MACROH2A1, NEUROD6, SPAG8, RAD23A, PPARA,
ANTKMT, PARP6, HGH1, ANAPC15, MAMLD1, ZNF79, ENTREP2, USP25, ATP10A, TERT, HRH2, JMJD4, PDXK, NR6A1, ZFP36L1, HSF2BP, MAPKBP1, BAHCC1, SOCS2, CAMKK2, AKAP4, LILRB3, CHST15, DSG2, ADISSP,
CTNND1, GMEB1, CDH6, PRELP, GFER, CENPB, RPL39L, DZANK1, SLC23A2, HMBS, COL8A1, FOXN3, ADAM19, KLK3, PLPPR2, SEMA3F, LY6D, KCNJ8, BBIP1, WWC2, PLAAT2, SLC39A4, PRMT1, PDS5B, POM121,
TNRC6B, GIPC1, NOP14-AS1, CDK9, LILRB1, PTDSS2, NOP56, KIF1C, KRT8, ITPKA, ITPK1, FKBP8, CRLF2, NSMF, FRMPD4, MTA1, AGRN, PRKAR2A, JPH3, ZBTB32, ZNF444, MOK, CD1D, NAA80, LSP1,
DOLPP1, FAM216A, PPP1R14B, DBP, RAB30, COPE, THOC7, DLG4, SGCA, HCK, BASP1, PMS2P5, SH3GLB2, WNT8B, NUBP2, INTS3, IFRD2, CAMKMT, PEX14, ACBD4, CMAHP, HNF4A, DOCK4, CCDC51, PIGB,
SYDE1, FGFBP1, PGLS, UQCRC1, CYP2W1, GTF2F2, MAZ, SMG5, THAP3, RFX2, JCAD, P2RX3, LCT, NAALADL1, SLC18A1, ADGRE1, TIMM13, COL4A2, CDC42EP1, IFNAR2, MICALL1, BCAT2, EEF1D, ESD, UCP3,
SMAD6, ASGR1, PPIB, INTS11, NKAPD1, SCAI, NCLN, TMPRSS5, LRFN3, CCDC85B, SPOUT1

Decreased expression (189):
LGMN, DAB2, ATP6V0E1, STX18, RNASE1, MSRA, TMBIM6, PRAME, ECI2, PPP2R5A, ELMO2, PRKAB1, MAGED2, TCN2, MPL, HIBCH, CRABP2, CD63, ADAMTS9, TPBG, DCTN5, SLC35A1, GAGE1, MSX1, MYLIP,
PCOLCE, CPM, MDK, RNF4, LRRC8B, CA8, DNTTIP2, PYHIN1, RAB11A, GNAT3, HARS2, ESYT1, CTSL, GALNT12, AQP1, COA1, CFI, HOXA5, MAP2K6, GPM6B, ZKSCAN8, ZNF510, RNF125, ADAT1, DHX8,
FN3KRP, RNF114, WIF1, CXCL14, SEMA4D, PSMB1, F13A1, CCND3, YTHDF2, IST1, SNX13, MFAP4, GAD1, KDSR, CIT, SPTLC1, DNALI1, MMP16, ME1, OLFML3, H2BC5, ITM2A, CD209, MCM2, NFS1,
ELANE, GHR, MMP26, PRDM13, PDCD6, OSBPL1A, ALDH9A1, ACO1, CTSK, DCLRE1A, DPY19L1, FGFR1, GCC2, VEGFD, CDK2, CHRDL1, H2BC9, CTSC, PARL, HFE, UBE2L3, STK39, CIDEA, FGF2, PROM1,
TMT1A, CLN8, CLIC2, ADD3, SUOX, DPT, TMEM120B, IL1R1, GMPS, BTN2A1, IPPK, APP, PGRMC1, EMP3, PRR13, SLC35B1, CRABP1, ITGA10, GGNBP2, UGT8, NEMP1, RND3, MRS2, SLC25A24, SERTAD3,
DIAPH1, UBFD1, UAP1, SMPDL3B, HOXA4, COL21A1, CHEK2, GOSR2, CST6, ICMT, AOC2, COL2A1, GNL2, SLC25A20, UBAP2L, MBTPS1, DDR2, F2RL2, MBTPS2, ETV1, POLR2H, ANKRD55, SEMA3E, F3, CALCOCO2,
C14orf132, CCL2, TNPO3, SLC61A1, TMEM109, PCOLCE2, RGL1, CHIA, LCMT1, CXCR4, PRSS16, ZNF451, MYO6, DENND2D, LYVE1, DERL2, CDK7, VPS45, CYTL1, NIT2, IGF2R, MYO9A, KERA, EZH2, TIPARP,
ITPKB, AFF4, STX6, KPNA6, ARMCX6, TRIM27, PIAS3, SERP1, HDAC1, PCMT1, GOLM1, VAMP3, HLA-DOB, KAZALD1
